# AF-80-QK39_10uM

Organism: Homo sapiens
Source: Harmonizome dataset NIBR DRUG-seq U2OS MoA Box Gene Expression Profiles
Set type: drug perturbation
Association: gene-drug perturbation associations by differential expression of gene following drug perturbation
Measurement: gene expression by RNA-seq

Dose=10uM, Diphenidol, Muscarinic M3 Receptor Ligands;Muscarinic M4 Receptor Ligands;Muscarinic M1 Receptor Ligands targeting CHRM1, CHRM3, CHRM4 (Novartis, 3055)

Increased expression (34):
- RPL18A (ribosomal protein L18a)
- CST3 (cystatin C)
- TNNI3 (troponin I3, cardiac type)
- GUK1 (guanylate kinase 1)
- MYL2 (myosin light chain 2)
- APRT (adenine phosphoribosyltransferase)
- C19orf33 (chromosome 19 open reading frame 33)
- RABAC1 (Rab acceptor 1)
- CRYAB (crystallin alpha B)
- KRT18 (keratin 18)
- RPS19 (ribosomal protein S19)
- RPL28 (ribosomal protein L28)
- COX5B (cytochrome c oxidase subunit 5B)
- CIB1 (calcium and integrin binding 1)
- COX8A (cytochrome c oxidase subunit 8A)
- IFITM3 (interferon induced transmembrane protein 3)
- UBC (ubiquitin C)
- KRT17 (keratin 17)
- COX6B1 (cytochrome c oxidase subunit 6B1)
- SSR4 (signal sequence receptor subunit 4)
- UBB (ubiquitin B)
- SERF2 (small EDRK-rich factor 2)
- MICOS13 (mitochondrial contact site and cristae organizing system subunit 13)
- LSM7 (LSM7 homolog, U6 small nuclear RNA and mRNA degradation associated)
- RPL37A (ribosomal protein L37a)
- RPL15 (ribosomal protein L15)
- TIMM17B (translocase of inner mitochondrial membrane 17B)
- PHPT1 (phosphohistidine phosphatase 1)
- RPL18 (ribosomal protein L18)
- RPLP1 (ribosomal protein lateral stalk subunit P1)
- LGALS1 (galectin 1)
- RPS15 (ribosomal protein S15)
- RPS9 (ribosomal protein S9)
- MCM4 (minichromosome maintenance complex component 4)

Decreased expression (6):
ABL2 DONSON NFKBIA ZMPSTE24 ZNF586 RNPS1

Link: https://pubchem.ncbi.nlm.nih.gov/compound/3055
